# COPD - Chronic obstructive pulmonary disease C0024117 human GSE3320 sample 255

Organism: Homo sapiens
Source: Enrichr library Disease Perturbations from GEO
Set type: genes differentially expressed in disease samples or models against controls
Resource: http://www.ncbi.nlm.nih.gov/geo/

Up-regulated or higher (158):
ABHD2 ACP5 ADD3 ADH7 AKR1B1 AKR1B10 AKR1C1 AKR1C2 AKR1C3 ALDH1A1 ALDH1A3 ALDH3A1 ALOX5AP ANKRD36B ANXA2 ANXA2P2 ATP1B1 ATP6V1F ATP6V1G1 B2M BASP1 BPIFA1 C5AR1 CABYR CACNG4
CBR1 CBR3 CCL18 CD52 CD63 CDK2AP1 CEACAM5 CEACAM6 CES1 CFL1 CHKB CHP2 CIB1 CLDN10 CLDN7 CPA3 CSTB CTSC CYP1A1 CYP1B1 CYP2B6 CYP2B7P DHRS9 DLEU2 DRC3
DSTN DYNLL1 DZANK1 EEF1A1 EEF1A1P9 EPHX1 ERN2 FBP1 FKSG49 FN1 FTH1 FTH1P5 FTL GALNT6 GAPDH GCLC GCLM GPNMB GPX2 GPX3 GSTA1 GSTA3 HAUS2 HBA1 HMGB1
HSPA1A HTATIP2 IDH1 IER3 ITM2B KLK11 LAPTM5 LCN2 LGALS3 ME1 MLPH MRC1 MSLN MSMB MSRB1 MUC1 MUC16 MUC5AC MXI1 NCKAP1 NCOA4 NKTR NME5 NQO1 OAZ1
PDE8B PGAM1 PGD PIGP PIR PKD1P1 PLA2G10 PMS2P1 PPIA PRDX1 PSENEN PZP REEP1 REPIN1 RHOA RPL23A RPL34 RPL8 RPLP1 RPS14 RPS20 RPS27 RPS3 S100A10 S100P
SCGB2A1 SFTPA2 SFTPC SLC25A36 SLC26A2 SLPI SPDEF SPP1 STOM TALDO1 TFF3 TKT TMA7 TPT1 TRIM16 TSPAN1 TTC3 TUBA1A TUBA1B TUBA1C TXN TXNIP TXNRD1 UBC UCHL1
UGT1A10 UGT1A4 VIM WFDC2 XBP1 YWHAE ZBTB38 ZDHHC11

Down-regulated or lower (442):
ACADM, ADA2, AGBL2, AHSA1, ALDH2, ALDH3B1, ALDH9A1, ALOX15, AMY2B, ANXA4, APP, APPL2, ARF4, ASS1, ATF3, ATF4, ATP2A2, ATP5F1A, ATP5F1B, ATP5IF1, ATP5MF, ATP5MJ, ATP5PD, ATP6AP1, ATXN7L3B,
AZIN1, BAG6, BANF1, BBOF1, BDH1, BDH2, BIRC2, BLOC1S1, BTBD1, C2CD5, C3, C5orf15, C6, CALM1, CALM2, CAST, CBY1, CCDC170, CCDC181, CCNA1, CCNI, CCT4, CD164, CD55, CD74,
CD81, CD9, CDC50B, CEBPB, CEBPD, CENPM, CETN2, CETN3, CFAP20, CKB, CLDN3, CLDN8, CLXN, CMPK1, CNBP, CNDP2, COA3, COL21A1, COMMD8, COPB1, COX6A1, COX6C, COX7A2, COX8A, CP,
CRIP1, CSNK2B, CST3, CTNNB1, CTSH, CXCL1, CXCL2, CXCL8, CYB5A, CYB5R3, CYFIP1, CYP4B1, DALRD3, DDAH1, DDR1, DDX1, DEK, DHCR24, DHX15, DNAH7, DNAJA1, DRC9, DSP, DTX4, DUSP1,
DUSP14, DUSP5, DYNC1H1, DYNC2H1, DYNLT1, DYNLT3, EEF2, EFEMP1, EFHC1, EGFL6, EIF3CL, EIF3D, EIF3E, EIF3I, EIF3K, EIF4A2, EIF4G2, EMC7, ENOSF1, EPB41L4B, EPHA2, EPS8, ERGIC3, ERH, FABP4,
FABP6, FAM3C, FAU, FBXO34, FIBP, FIS1, FLNB, FOS, FOSB, FOXA1, FOXJ1, FSTL1, FXYD1, GABARAP, GCC2, GOLPH3, GRAMD2B, GRHL2, GTF3A, H2BC5, H3P6, HBG2, HINT1, HLA-B, HLA-DMA,
HLA-DPA1, HLA-DRB1, HLA-DRB5, HLA-F, HMGB2, HMGN3, HNRNPA1P10, HNRNPAB, HSP90AA1, HSP90AB1, HSPA1B, HSPA5, HSPA8, HSPB1, HSPD1, HSPH1, IARS1, IARS2, IER2, IFIT1, IFT27, IFT38, IFT52, IFT57, IFT88,
IGFBP2, IGFBP3, IL33, IMPDH2, INHBB, IRS2, ISCU, JAK1, JUND, JUP, KARS1, KATNIP, KCNJ16, KCTD12, KDM1A, KLF2, KRT18, KRT19, LAMB3, LAP3, LGALS3BP, LITAF, LMO3, LOC100505584, LRIG1,
LRRFIP1, LTF, LYZ, LZTFL1, MAFF, MAOB, MAPK6, MATR3, MGLL, MGP, MIF, MIR1244-3, MIR21, MISP, MLF1, MORF4L1, MORF4L2, MRPL23, MRPL33, MT1E, MT1H, MT1X, MT2A, MTCH1, MUC5B,
MVP, MYB, NACA, NANS, NAP1L1, NARS1, NBPF15, NDNF, NDUFB1, NEK11, NEK7, NELFE, NFE2L2, NFKBIA, NGRN, NPC2, NPTN, NR4A2, NUCLEOLIN, NUDC, NXN, ODC1, OFD1, OR7E47P, P4HTM,
PABPC1, PAPSS1, PARK7, PCBP1, PCM1, PDGFC, PDIA6, PDLIM1, PEBP1, PERP, PFDN5, PFN1, PFN2, PGRMC1, PHIP, PIERCE1, PIGT, PKIG, PKM, PLAAT4, PLAC8, PLPP2, PLS1, PNRC2, POLR2I,
PPP1R15A, PPP4R1, PROM1, PROS1, PRPF8, PRR13, PSAP, PSMB1, PSMB3, PSMB5, PSMC5, PSMD10, PTGER4, PTGES3, PTMA, PTMAP5, PTOV1, PTPRT, PUDP, PUM2, RAP1B, RBM23, RBM47, RGCC, RGPD8,
RHOB, RIPK4, RND3, RNF11, RNF130, RNF187, RPA3, RPF1, RPL10A, RPL12, RPL13A, RPL13AP6, RPL17, RPL18, RPL18AP3, RPL19, RPL22, RPL24, RPL28, RPL29, RPL3, RPL30, RPL31, RPL32, RPL35A,
RPL36, RPL39, RPL4, RPL41, RPL6, RPL7A, RPLP0, RPLP2, RPS11, RPS12, RPS13, RPS16, RPS19, RPS2, RPS25, RPS26, RPS27A, RPS27L, RPS4X, RPS5, RPS6, RPS7, RPS8, RRAD, RRAGA,
RTRAF, RUVBL2, RYR3, S100A6, SARAF, SCPEP1, SDC4, SEC14L3, SEC31B, SELENBP1, SELENOP, SEMA3C, SERF2, SERP1, SERPINB3, SERPINB6, SESN1, SFTPB, SFXN3, SH3BGRL, SIK1, SINHCAF, SLC19A2, SLC22A4, SLC25A5,
SLC25A6, SLC34A2, SLC44A4, SNRPB2, SNX7, SOX9, SP3, SPAG6, SPAG7, SRI, ST13, ST6GALNAC2, STAT3, STAU1, STEAP3, SYNE2, TAF10, TAGLN2, TAX1BP1, TBCA, TCEA1, TEKT2, TM9SF2, TMBIM6, TMEM123,
TMEM231, TMEM45A, TMPRSS3, TMT1A, TNFAIP3, TOB1, TOMM7, TPPP3, TRIB1, TRIM28, TRIM37, TRMT5, TSC22D1, TSPAN6, TUBA4B, TUBB3, TUBB4B, TUFM, U2AF1, UBA1, UBAC1, UBB, UBE2E1, UFM1, UNC119B,
UQCR10, UQCRC1, UQCRFS1, UQCRQ, USP16, VDAC2, VNN3P, VPS26A, VPS35, WASHC2C, WDR19, YBX3, YPEL5, YTHDF1, ZFP36, ZMYND10, ZNF106

Study: GSE3320
